Gene list: BRD-K43389698_BMS-387032_HS578T_3_h_1.11_um
Species: Homo sapiens
Database: Harmonizome dataset LINCS L1000 CMAP Signatures of Differentially Expressed Genes for Small Molecules
Set type: small molecule perturbation
Association: gene-small molecule associations by differential expression of gene following small molecule perturbation
Measurement: gene expression by L1000 assay

Increased expression (47):
- SCARB2 (scavenger receptor class B member 2)
- SFTPB (surfactant protein B)
- TGM2 (transglutaminase 2)
- CEBPA (CCAAT enhancer binding protein alpha)
- MDFIC (MyoD family inhibitor domain containing)
- CAV2 (caveolin 2)
- ITM2A (integral membrane protein 2A)
- PDLIM1 (PDZ and LIM domain 1)
- EIF5A (eukaryotic translation initiation factor 5A)
- SLIT2 (slit guidance ligand 2)
- HLA-DOB (major histocompatibility complex, class II, DO beta)
- SLC35A3 (solute carrier family 35 member A3)
- IDS (iduronate 2-sulfatase)
- IL1R1 (interleukin 1 receptor type 1)
- G0S2 (G0/G1 switch 2)
- SPINT2 (serine peptidase inhibitor, Kunitz type 2)
- ME1 (malic enzyme 1)
- IFITM3 (interferon induced transmembrane protein 3)
- ANXA3 (annexin A3)
- IDH2 (isocitrate dehydrogenase (NADP(+)) 2)
- LYRM1 (LYR motif containing 1)
- CILP (cartilage intermediate layer protein)
- 1060P11.3
- MXRA5 (matrix remodeling associated 5)
- NMU (neuromedin U)
- LAPTM4B (lysosomal protein transmembrane 4 beta)
- CEACAM6 (CEA cell adhesion molecule 6)
- MAPK13 (mitogen-activated protein kinase 13)
- EIF2S3 (eukaryotic translation initiation factor 2 subunit gamma)
- SCNN1A (sodium channel epithelial 1 subunit alpha)
- LTBP3 (latent transforming growth factor beta binding protein 3)
- ALCAM (activated leukocyte cell adhesion molecule)
- ANO10 (anoctamin 10)
- OSMR (oncostatin M receptor)
- FLRT2 (fibronectin leucine rich transmembrane protein 2)
- BCHE (butyrylcholinesterase)
- TMEM45A (transmembrane protein 45A)
- CCND1 (cyclin D1)
- HSD17B4 (hydroxysteroid 17-beta dehydrogenase 4)
- KMO (kynurenine 3-monooxygenase)
- ATP2A3 (ATPase sarcoplasmic/endoplasmic reticulum Ca2+ transporting 3)
- SEMA3C (semaphorin 3C)
- PLS3 (plastin 3)
- GDE1 (glycerophosphodiester phosphodiesterase 1)
- RUBCNL (rubicon like autophagy enhancer)
- CFH (complement factor H)
- BLNK (B cell linker)

Decreased expression (164):
GTF2B, HMOX1, TFAP2C, GEM, RRS1, DUSP6, HOXA5, SLC2A3, ZNF217, IER3, MRPS30, PDGFA, FASTKD5, SPP1, DKK1, KLF4, SIK1, JMJD6, CCNG2, XBP1, FOSL1, DDX3Y, E2F3, KRT6B, APOLD1,
PTRH2, PDE4B, NTRK2, EDN1, NR4A3, KRT14, TCIM, BHLHE40, UPP1, SGK1, HEY1, ID3, CHIC2, SLC20A1, MAT2A, INSIG1, DNAJB9, YRDC, MAFB, ARID5B, KBTBD2, TNPO1, HILPDA, WEE1, CEBPB,
MAFF, TFAP2A, AHR, JUNB, SNAI2, NFKBIA, HERPUD1, EMP1, SRGN, TIPARP, SMAD7, SOX9, AHNAK, KLF9, SIRT1, NRIP1, SOX4, LRIG1, PDZK1, PHLDA2, ARL4C, ID2, GADD45A, ZNF12, NXT1,
CXCL8, FBXL14, BHLHE41, KLF6, CDKN1B, CDKN2AIP, FOSL2, IER2, EPB41L3, SERTAD2, TSC22D2, RAP2B, EIF4A1, DLX2, CBR3, FBXL12, DDIT4, KDM3A, HES1, TBX3, EIF5, RNF19B, STC2, TMEM70, GPM6B,
TNFAIP3, DYRK2, KLF10, PFKFB3, CCNL1, GATA3, SUV39H1, MED17, ADAMTS1, SRSF7, NR4A2, HOXA10, CDCA4, ATF3, NRN1, ATXN7, CDC25A, ZFAND5, JUN, CEBPZ, SAP30, EFNA1, LIF, TOB2, IRS2,
ADO, MYC, ZFP36, KCNE4, SPRY2, ADM, ID1, MCL1, ETS2, DEPP1, TM4SF1, CKS2, GADD45B, DUSP5, KLHL21, RLF, LDLR, SERPINB2, ZFP36L2, SLC38A2, COIL, UGCG, NFIL3, GABRP, DNAJB1,
IER5, FOXG1, SLC5A3, RBM15, TICAM1, CDC42EP4, VEGFA, BAMBI, RHOB, TGIF1, BCL10, BTG1, BMP2, PHLDA1
